NFE2L2 KO MOUSE GSE18344 CREEDSID GENE 966
Mus musculus, Enrichr library TF Perturbations Followed by Expression

Study: GSE18344
Set type: genes differentially expressed after knockdown, knockout, mutation or overexpression of the named gene
Resource: http://www.ncbi.nlm.nih.gov/geo/

Up-regulated or higher (194):
Grp, Ackr3, Acod1, Acoxl, Actc1, Actn2, Adamts15, Adamts1, Adamts9, Adgrg3, Agr2, Aif1, Alas2, Alpl, Apol6, Aqp3, Batf2, Bcl2l15, Bdkrb1, Bex4, Bpifa1, Bst2, Calhm5, Calhm6, Casq2,
Ccdc122, Ccdc57, Ccl7, Ccl8, Ccn5, Cd69, Cdhr1, Cfi, Chrna7, Ciita, Ckmt2, Clec1b, Cmya5, Col5a1, Colgalt2, Corin, Cox6a2, COX8BP, Cpt1b, Csrnp1, Csrp3, Ctla4, Ctse, Ctsk, Cxcl10,
Cxcl9, Ahrr, Dapl1, Dcstamp, Dhrs7c, Dll1, Dmbt1, Eda2r, Egr1, Eppk1, Ereg, Exd1, Fam199x, Fn1, Fos, Frem1, Gbp2, Gbp3, Gbp6, Gbp7, Gchfr, Gdf10, Gfpt2, Golm2, Gpr18,
Gpr35, Gprc5b, GVINP1, Gzmk, Hamp, Homer1, Hoxa7, Hspa1a, Hspa1b, Ido1, Ifi44, Ifih1, Ifit1, Ifit2, Il18bp, Irag1, Irf7, Irgm1, Isg15, Itga6, Itgbl1, Itln1, Kcne4, Kcnh1, Kcnj8,
Kdelr3, Klhl42, Klrk1, Krt15, Krt5, Lama1, Lmod2, Ltf, Lum, Ly6d, Me3, Mefv, Meox1, Mlip, Mmp13, Mmp3, Mn1, Mtcl2, Muc16, Mx1, Mx2, Mybpc3, Mybphl, Myh6, Myl7,
Myo1h, Myom2, Myoz2, Nefh, Nkx2-2, Nlrc5, Nnmt, Nppa, Nrn1, Ntf3, Oas2, Oas3, Oasl2, Ovgp1, Pappa2, Per1, Pgam2, Pigt, Plac8, Pln, Pmaip1, Pmvk, Pop4, Popdc2, Prg4,
Prmt8, Prss22, Psmb9, Ptx3, Rbm20, Rbm45, Rgs13, Rhoj, Rpl7l1, Rsad2, Rtn4rl2, Ryr2, Samsn1, Scara3, Sdc4, Sfrp1, Slamf8, Slc13a2, Slc7a10, Smpx, Sned1, Spdyaos, Src, Srl, Stat1,
Stbd1, Tcap, Timmdc1, Tmem182, Tmem71, Tnfsf9, Tnnc1, Tnni3, Tnnt2, Trim5, Tubb1, Ubd, Ube2l6, Upk1b, Upp1, Usp18, Vsig4, Zbp1, Zc3hav1l

Down-regulated or lower (245):
Ctxn3, Glycam1, Acox2, Crct1, Itih1, Ccl20, Sprr3, Tle5, Izumo4, Slc40a1, Cbr3, Prkar2b, Gstm2, Mettl27, Chst8, Rgl1, Bmal1, Entpd5, Uchl1, Gss, Cckar, Bbof1, Ptgr1, Gsta4, Fga,
Reep6, Kcnk2, Cd300lb, Pxn, Dpp7, Chn2, Slc23a2, Susd2, Ago2, Pgd, Rac3, Gstp1, Tfec, Gsta3, Rarres1, Pla2g2d, Hmox1, Idh1, Stard9, Creg1, Tle6, Ugt1a10, Il36g, Tbxas1, Slc7a11,
Myh1, Igfbp2, Cda, Slc11a1, Parvg, Tmem54, Abtb1, Tafa2, Ttc38, Krt4, Itih3, Neb, Lipa, Blvrb, Cbs, Cmtm8, Aox1, Txnrd1, Krt85, Pir, Aspg, H2bc18, Pdgfc, Sfn, Mid1,
Tnnc2, Rnf186, Ggt1, Proz, Cep70, Pparg, Agrp, Mylpf, Morn2, Gdpd2, Gstt1, Cxcl3, Them5, RPS4XP3, Mt3, Capn1, Nkx2-1, Krt1, Abcb6, Zc3h12a, Tmem45b, Cbr1, Pam, B3gnt7, Chad,
Kcnj13, Dvl2, Mrgprf, Nfe2l2, Lmntd2, Lrp5, Gabrp, Timm9, Cyb5a, Cat, Fmo3, Abcc3, Gclm, Clec2d, Tmem117, Tgfbr1, Slc37a1, Lce1b, Sbsn, Sh3rf2, Tekt4, Cytl1, Slc48a1, Lpcat4, Elf5,
Loricrin, DEFB104A, Rnf128, Thnsl2, Cenpb, Cxcl5, Tst, Marco, Lbp, Krt78, Ahr, Mid2, Atp2a1, Nfkbid, Arg1, Ikbkg, Ahsp, Shh, Veph1, Zbtb12, Padi4, Tnnt3, Rassf10, Pla2g15, Lce3c,
Krtdap, Angptl7, Ldhd, Ada, Gsta2, Hpn, Hrnr, Mt4, Myot, Cnfn, Nfic, Asprv1, Bcat2, Fgg, Adh7, Sf3a2, Fcamr, Fhdc1, Gsta1, Gpx2, Adamtsl5, Tgm3, Abcc1, Osgin1, Pla2g4b,
Klhl24, Nnat, Lypd6b, Trim29, Nudt11, Gdpd3, Lce3b, Lce1d, Lgals7, Lypd2, Jchain, Saxo4, Cd164l2, Clec4d, Fpr1, Serpinb11, Slc6a15, Radil, Pon1, Ly9, Aldh3a1, Vstm2a, Nqo1, Sptssb, Myh8,
Fetub, Bnipl, Gdf15, Gsto2, Aldh1l2, Fabp7, Akap14, Azgp1, Taldo1, Lce3a, Cysrt1, Rap1gap, Acsm1, Fgfbp1, Gsr, Gclc, Nfam1, Tspan3, Gpld1, Meig1, Cx3cr1, Serpind1, Gstm1, Mob3b, H19,
Lrrc26, Bex1, Slc39a4, Adcyap1r1, Kprp, Atp13a5, Lgi3, Cd99, Ocel1, Lce1c, Srxn1, Tppp3, St3gal3, Slc16a11, Prkag3, Dnai3, Lipf, Ccl3, Mgst2, Trim68
